CPC006 VCAP 6H-pkcbeta inhibitor-10.0
Homo sapiens, Enrichr library LINCS L1000 Chem Pert

Set type: genes differentially expressed after treatment with a drug or compound
Resource: https://clue.io/

Up-regulated or higher (72):
ABCA4, ABL1, ADAMTS7, ALDH3A2, ANKEF1, AP1S1, APMAP, AQP1, ARHGAP11A, ARHGAP28, ATOSB, ATP5F1C, ATP5MJ, ATXN10, BAG3, BATF, BDH2, BZW1, CA12, CACNA1I, CALU, CASQ2, CBFA2T2, CD24, CDC14B,
CEP290, CFAP45, CHMP6, CIZ1, CLTA, CNMD, COL16A1, COPS7B, CYSLTR2, ENPP1, EP400, ERVMER34-1, FGF5, FKBP14, GFAP, GJB5, GLO1, GNAI3, GPATCH1, GPD2, GPR153, HLA-DRA, HTR2C, HTR3A, IGFBP1,
IGFBP2, IGHM, IKBKB, INAVA, IPO7, JMJD7, JPT2, KNL1, KYAT3, LDAH, NAXD, NOTCH1, NPR2, PDIA6, PSMG1, RBM6, RRP1B, SHTN1, TAPBPL, TDRD3, TMEM230, WFDC8

Down-regulated or lower (64):
ZP2 PLK1 SNTB2 ARHGAP33 EIF3G NR2E1 GHITM AGK REEP5 HBB DHRS2 CPEB3 HDAC6 WWC2 ZNF839 AURKA ACSL5 G6PC2 BABAM2 EGR4 HNRNPH2 ACO2 ATP6V0A1 DACT1 ZNF84
ADRA1A CD84 PKP3 GPER1 GPHN TERF2IP SORBS3 TP53BP1 COA1 CDADC1 ARNT2 ACSBG1 CLINT1 ZNRF4 BTN3A1 GRIN1 ZRSR2 NR2C2 COL4A3 LYRM1 MTERF3 SEC61A2 POLR1HASP CASP6 ARHGAP25
OXCT1 SMYD3 ZNF93 AAGAB VPS28 IGHM ZNF862 KIFBP ATP2A3 LRPAP1 ARHGAP1 ADI1 ZNHIT1 ATF7IP
